# Clobetasol propionate_Hs 766T

Organism: Homo sapiens
Source: Harmonizome dataset Tahoe Therapeutics Tahoe 100M Perturbation Atlas
Set type: drug perturbation
Association: gene-drug perturbation associations by differential expression of gene following drug perturbation
Measurement: gene expression by RNA-seq

Clobetasol propionate perturbation in Hs 766T cell line (Tahoe Therapeutics)

Increased expression (100):
- AHNAK (AHNAK nucleoprotein)
- FKBP5 (FKBP prolyl isomerase 5)
- VCL (vinculin)
- PHLDB2 (pleckstrin homology like domain family B member 2)
- AKAP13 (A-kinase anchoring protein 13)
- EFNA5 (ephrin A5)
- TRIO (trio Rho guanine nucleotide exchange factor)
- HMGA2 (high mobility group AT-hook 2)
- MT2A (metallothionein 2A)
- CAPRIN2 (caprin family member 2)
- ESYT2 (extended synaptotagmin 2)
- ZMYND8 (zinc finger MYND-type containing 8)
- PDLIM5 (PDZ and LIM domain 5)
- DOCK5 (dedicator of cytokinesis 5)
- ALCAM (activated leukocyte cell adhesion molecule)
- RBM39 (RNA binding motif protein 39)
- MT1X (metallothionein 1X)
- MAP4K4 (mitogen-activated protein kinase kinase kinase kinase 4)
- MTSS1 (MTSS I-BAR domain containing 1)
- KRT6A (keratin 6A)
- MCL1 (MCL1 apoptosis regulator, BCL2 family member)
- ABLIM3 (actin binding LIM protein family member 3)
- TXNIP (thioredoxin interacting protein)
- YAP1 (Yes1 associated transcriptional regulator)
- FGD4 (FYVE, RhoGEF and PH domain containing 4)
- TOP1 (DNA topoisomerase I)
- NIBAN2 (niban apoptosis regulator 2)
- CD55 (CD55 molecule (Cromer blood group))
- EPS8 (EGFR pathway substrate 8, signaling adaptor)
- ASAP1 (ArfGAP with SH3 domain, ankyrin repeat and PH domain 1)
- HIVEP2 (HIVEP zinc finger 2)
- PALM2AKAP2 (PALM2 and AKAP2 fusion)
- IRS2 (insulin receptor substrate 2)
- TBC1D8 (TBC1 domain family member 8)
- BCL2L1 (BCL2 like 1)
- ATP2B4 (ATPase plasma membrane Ca2+ transporting 4)
- RASAL2 (RAS protein activator like 2)
- ERRFI1 (ERBB receptor feedback inhibitor 1)
- SOD2 (superoxide dismutase 2)
- ZFP36L1 (ZFP36 like 1 zinc finger CCCH-type)
- NRCAM (neuronal cell adhesion molecule)
- UBE2E2 (ubiquitin conjugating enzyme E2 E2)
- ATP1A4 (ATPase Na+/K+ transporting subunit alpha 4)
- GLUL (glutamate-ammonia ligase)
- CLIC4 (CLIC family member 4)
- PID1 (phosphotyrosine interaction domain containing 1)
- SERPINE1 (serpin family E member 1)
- FMNL2 (formin like 2)
- BCAR3 (BCAR3 adaptor protein, NSP family member)
- SIPA1L1 (signal induced proliferation associated 1 like 1)
- PTPN12 (protein tyrosine phosphatase non-receptor type 12)
- RABGAP1L (RAB GTPase activating protein 1 like)
- INTS6 (integrator complex subunit 6)
- LMO7 (LIM domain 7)
- ABL2 (ABL proto-oncogene 2, non-receptor tyrosine kinase)
- ZFHX3 (zinc finger homeobox 3)
- PLXNA2 (plexin A2)
- RTN4 (reticulon 4)
- DGKH (diacylglycerol kinase eta)
- ITGA5 (integrin subunit alpha 5)
- ETS1 (ETS proto-oncogene 1, transcription factor)
- ZSWIM6 (zinc finger SWIM-type containing 6)
- KRT17 (keratin 17)
- UTRN (utrophin)
- HIPK2 (homeodomain interacting protein kinase 2)
- PSD3 (pleckstrin and Sec7 domain containing 3)
- PLEC (plectin)
- FTH1 (ferritin heavy chain 1)
- JAK1 (Janus kinase 1)
- NAV2 (neuron navigator 2)
- PTPN1 (protein tyrosine phosphatase non-receptor type 1)
- DIP2C (DIP2 acetate--CoA ligase C (putative))
- CLMB (calcimembrin)
- CD59 (CD59 molecule (CD59 blood group))
- EZR (ezrin)
- LPP (LIM domain containing preferred translocation partner in lipoma)
- ASAP2 (ArfGAP with SH3 domain, ankyrin repeat and PH domain 2)
- OSMR (oncostatin M receptor)
- THSD4 (thrombospondin type 1 domain containing 4)
- BIRC3 (baculoviral IAP repeat containing 3)
- SAMD4A (sterile alpha motif domain containing 4A)
- SKI (SKI proto-oncogene)
- ABLIM2 (actin binding LIM protein family member 2)
- TNS3 (tensin 3)
- STXBP5 (syntaxin binding protein 5)
- ACSL3 (acyl-CoA synthetase long chain family member 3)
- PTK2 (protein tyrosine kinase 2)
- JPH2 (junctophilin 2)
- LAMB1 (laminin subunit beta 1)
- SASH1 (SAM and SH3 domain containing 1)
- CDKL5 (cyclin dependent kinase like 5)
- SRGAP1 (SLIT-ROBO Rho GTPase activating protein 1)
- TJP1 (tight junction protein 1)
- APBB2 (amyloid beta precursor protein binding family B member 2)
- NEBL (nebulette)
- MICAL2 (microtubule associated monooxygenase, calponin and LIM domain containing 2)
- NCOA3 (nuclear receptor coactivator 3)
- TANC2 (tetratricopeptide repeat, ankyrin repeat and coiled-coil containing 2)
- CHIC2 (cysteine rich hydrophobic domain 2)
- ZHX3 (zinc fingers and homeoboxes 3)

Decreased expression (100):
- NDRG1 (N-myc downstream regulated 1)
- GAPDH (glyceraldehyde-3-phosphate dehydrogenase)
- IL1RAPL1 (interleukin 1 receptor accessory protein like 1)
- B2M (beta-2-microglobulin)
- ITGA6 (integrin subunit alpha 6)
- CLU (clusterin)
- CEMIP (cell migration inducing hyaluronidase 1)
- CD44 (CD44 molecule (IN blood group))
- MEF2A (myocyte enhancer factor 2A)
- SULF1 (sulfatase 1)
- ITGA2 (integrin subunit alpha 2)
- KIAA1217 (KIAA1217)
- GPRC5A (G protein-coupled receptor class C group 5 member A)
- STC1 (stanniocalcin 1)
- NRG1 (neuregulin 1)
- PTMA (prothymosin alpha)
- IFITM3 (interferon induced transmembrane protein 3)
- ADAMTS16 (ADAM metallopeptidase with thrombospondin type 1 motif 16)
- PODXL (podocalyxin like)
- ERC2 (ELKS/RAB6-interacting/CAST family member 2)
- GNAS (GNAS complex locus)
- IFITM1 (interferon induced transmembrane protein 1)
- ASPH (aspartate beta-hydroxylase)
- DDX60L (DExD/H-box 60 like)
- LOC112694756 (uncharaterized LOC112694756)
- HSPG2 (heparan sulfate proteoglycan 2)
- HLA-B (major histocompatibility complex, class I, B)
- NFAT5 (nuclear factor of activated T cells 5)
- PKM (pyruvate kinase M1/2)
- TIMP3 (TIMP metallopeptidase inhibitor 3)
- DOK5 (docking protein 5)
- RIN2 (Ras and Rab interactor 2)
- LMNA (lamin A/C)
- RPS6 (ribosomal protein S6)
- KTN1 (kinectin 1)
- ENO1 (enolase 1)
- MARCKS (myristoylated alanine rich protein kinase C substrate)
- TMSB4X (thymosin beta 4 X-linked)
- DSTN (destrin, actin depolymerizing factor)
- ST3GAL6 (ST3 beta-galactoside alpha-2,3-sialyltransferase 6)
- IGFBP4 (insulin like growth factor binding protein 4)
- ALDH3A1 (aldehyde dehydrogenase 3 family member A1)
- SH3BGRL3 (SH3 domain binding glutamate rich protein like 3)
- SYNJ2 (synaptojanin 2)
- LIMA1 (LIM domain and actin binding 1)
- NUCKS1 (nuclear casein kinase and cyclin dependent kinase substrate 1)
- PLAT (plasminogen activator, tissue type)
- ARL6IP1 (ARL6 interacting reticulophagy regulator 1)
- HSD17B2 (hydroxysteroid 17-beta dehydrogenase 2)
- PPFIBP1 (PPFIB scaffold protein 1)
- CAMK2D (calcium/calmodulin dependent protein kinase II delta)
- PFN1 (profilin 1)
- LNPEP (leucyl and cystinyl aminopeptidase)
- MAML2 (mastermind like transcriptional coactivator 2)
- MRPS6 (mitochondrial ribosomal protein S6)
- KMT2E (lysine methyltransferase 2E (inactive))
- FRMD5 (FERM domain containing 5)
- BHLHE40 (basic helix-loop-helix family member e40)
- EPHA2 (EPH receptor A2)
- MBNL2 (muscleblind like splicing regulator 2)
- FTL (ferritin light chain)
- SULF2 (sulfatase 2)
- UACA (uveal autoantigen with coiled-coil domains and ankyrin repeats)
- PHLDA1 (pleckstrin homology like domain family A member 1)
- EPB41L1 (erythrocyte membrane protein band 4.1 like 1)
- SLC35F3 (solute carrier family 35 member F3)
- EHF (ETS homologous factor)
- RPS19 (ribosomal protein S19)
- IFI16 (interferon gamma inducible protein 16)
- ERO1A (endoplasmic reticulum oxidoreductase 1 alpha)
- DHRS3 (dehydrogenase/reductase 3)
- S100A6 (S100 calcium binding protein A6)
- DLG1 (discs large MAGUK scaffold protein 1)
- RPLP2 (ribosomal protein lateral stalk subunit P2)
- CNRIP1 (cannabinoid receptor interacting protein 1)
- GRB10 (growth factor receptor bound protein 10)
- PPDPF (pancreatic progenitor cell differentiation and proliferation factor)
- GATA6 (GATA binding protein 6)
- SOX7 (SRY-box transcription factor 7)
- AKAP9 (A-kinase anchoring protein 9)
- ARRDC3 (arrestin domain containing 3)
- EXT1 (exostosin glycosyltransferase 1)
- CMIP (c-Maf inducing protein)
- MDK (midkine)
- SAMD9 (sterile alpha motif domain containing 9)
- FSCN1 (fascin actin-bundling protein 1)
- TOP2A (DNA topoisomerase II alpha)
- FOSL1 (FOS like 1, AP-1 transcription factor subunit)
- DST (dystonin)
- RALGDS (ral guanine nucleotide dissociation stimulator)
- IFI6 (interferon alpha inducible protein 6)
- POTEF (POTE ankyrin domain family member F)
- PTP4A2 (protein tyrosine phosphatase 4A2)
- RPLP1 (ribosomal protein lateral stalk subunit P1)
- SH3PXD2A (SH3 and PX domains 2A)
- IFIT2 (interferon induced protein with tetratricopeptide repeats 2)
- NHS (NHS actin remodeling regulator)
- RPL32 (ribosomal protein L32)
- IGF2 (insulin like growth factor 2)
- TAGLN2 (transgelin 2)
